# LJP006 LNCAP 3H-sirolimus-10

Organism: Homo sapiens
Source: Enrichr library LINCS L1000 Chem Pert
Set type: genes differentially expressed after treatment with a drug or compound
Resource: https://clue.io/

Up-regulated or higher (35):
- INHBB (inhibin subunit beta B)
- AXL (AXL receptor tyrosine kinase)
- TMC5 (transmembrane channel like 5)
- COL9A3 (collagen type IX alpha 3 chain)
- TNS1 (tensin 1)
- H1-0 (H1.0 linker histone)
- DKK1 (dickkopf Wnt signaling pathway inhibitor 1)
- AK1 (adenylate kinase 1)
- RRAGD (Ras related GTP binding D)
- MLF1 (myeloid leukemia factor 1)
- GPRC5A (G protein-coupled receptor class C group 5 member A)
- INSIG1 (insulin induced gene 1)
- HMOX1 (heme oxygenase 1)
- MXI1 (MAX interactor 1, dimerization protein)
- LCN2 (lipocalin 2)
- HSPA6 (heat shock protein family A (Hsp70) member 6)
- CST6 (cystatin E/M)
- COMP (cartilage oligomeric matrix protein)
- BACE2 (beta-secretase 2)
- GALNT12 (polypeptide N-acetylgalactosaminyltransferase 12)
- CA1 (carbonic anhydrase 1)
- SEL1L3 (SEL1L family member 3)
- ME1 (malic enzyme 1)
- PLOD2 (procollagen-lysine,2-oxoglutarate 5-dioxygenase 2)
- TCF7L2 (transcription factor 7 like 2)
- CXCL12 (C-X-C motif chemokine ligand 12)
- CPA3 (carboxypeptidase A3)
- OBSL1 (obscurin like cytoskeletal adaptor 1)
- LOC100505650
- ATP1B1 (ATPase Na+/K+ transporting subunit beta 1)
- MYO1D (myosin ID)
- ALDH1A3 (aldehyde dehydrogenase 1 family member A3)
- TPM2 (tropomyosin 2)
- HLA-DQA1 (major histocompatibility complex, class II, DQ alpha 1)
- DNAJB4 (DnaJ heat shock protein family (Hsp40) member B4)

Down-regulated or lower (27):
- ADCY1 (adenylate cyclase 1)
- APOD (apolipoprotein D)
- BEX1 (brain expressed X-linked 1)
- BST2 (bone marrow stromal cell antigen 2)
- CPB1 (carboxypeptidase B1)
- CSTA (cystatin A)
- DACH1 (dachshund family transcription factor 1)
- GATA3 (GATA binding protein 3)
- JAG1 (jagged canonical Notch ligand 1)
- KCNN2 (potassium calcium-activated channel subfamily N member 2)
- KRT14 (keratin 14)
- KRT5 (keratin 5)
- LRRN3 (leucine rich repeat neuronal 3)
- MAFF (MAF bZIP transcription factor F)
- MAOA (monoamine oxidase A)
- NEFL (neurofilament light chain)
- PEG10 (paternally expressed 10)
- PEX11A (peroxisomal biogenesis factor 11 alpha)
- PTGER4 (prostaglandin E receptor 4)
- RRM2 (ribonucleotide reductase regulatory subunit M2)
- SFRP1 (secreted frizzled related protein 1)
- SGK1 (serum/glucocorticoid regulated kinase 1)
- SLC39A6 (solute carrier family 39 member 6)
- SNAP25 (synaptosome associated protein 25)
- SUB1 (SUB1 regulator of transcription)
- SYT1 (synaptotagmin 1)
- TACSTD2 (tumor associated calcium signal transducer 2)
